Gene set: BRD-K04429417
Species: Homo sapiens
Database: Harmonizome dataset LINCS L1000 CMAP Chemical Perturbation Consensus Signatures
Set type: small molecule perturbation
Association: gene-small molecule associations by differential expression of gene following small molecule perturbation
Measurement: gene expression by L1000 assay

Increased expression (90):
EPHA5, PCDH9, HSD17B10, RPL19, ANK1, NDST4, TAL1, IL2, VPS50, GARRE1, RPS5, STAMBPL1, CLCA3P, OR2J2, RPL13P5, CADPS, BTC, IL17A, HOXB8, CMKLR2, APBB2, MCF2L2, PURG, PADI4, FAM13C,
LAMB3, RPS14, GCM1, GABRA2, OR2F2, RPS16, FEZF2, TM4SF20, RHD, CORIN, PITX2, TMEM156, LGI1, GCM2, ADRA1B, CSF2, RPS4Y1, RPL28, ARAP2, TUBG2, RAD21L1, HTR2A, IL18, CNTN6, ZNF80,
TSPAN2, NDP, GABRA5, SSH1, KNL1, TEX12, SMAD5-AS1, NFE2, KCNV1, PBOV1, GPM6A, P2RY14, BBS4, SMIM14, SSX2IP, GRIK1, GNAI1, RPS7, PLIN4, WNK1, GPC5, RPL17, DESI1, VAV3, TRPC4,
CSF2RA, IL10, RARS1, PAPPA, LRCH1, ICAM4, RPS20, RPS21, IL4, SLC4A10, GFI1B, STX18, CFL1, BAD, CARS2

Decreased expression (91):
- THAP11 (THAP domain containing 11)
- TOPBP1 (DNA topoisomerase II binding protein 1)
- ELP1 (elongator acetyltransferase complex subunit 1)
- SH3BP5 (SH3 domain binding protein 5)
- FAM32A (family with sequence similarity 32 member A)
- NAGPA (N-acetylglucosamine-1-phosphodiester alpha-N-acetylglucosaminidase)
- KSR1 (kinase suppressor of ras 1)
- NGDN (neuroguidin)
- DNAH9 (dynein axonemal heavy chain 9)
- EDA (ectodysplasin A)
- UBA5 (ubiquitin like modifier activating enzyme 5)
- HK2 (hexokinase 2)
- MAP3K19 (mitogen-activated protein kinase kinase kinase 19)
- PAQR4 (progestin and adipoQ receptor family member 4)
- N4BP3 (NEDD4 binding protein 3)
- NHEJ1 (non-homologous end joining factor 1)
- NALF2 (NALCN channel auxiliary factor 2)
- PNLIPRP1 (pancreatic lipase related protein 1)
- DIPK2B (divergent protein kinase domain 2B)
- CD3E (CD3 epsilon subunit of T-cell receptor complex)
- THTPA (thiamine triphosphatase)
- CST8 (cystatin 8)
- HTR1E (5-hydroxytryptamine receptor 1E)
- SPTLC1 (serine palmitoyltransferase long chain base subunit 1)
- EDAR (ectodysplasin A receptor)
- CETN1 (centrin 1)
- MTHFSD (methenyltetrahydrofolate synthetase domain containing)
- CDK20 (cyclin dependent kinase 20)
- KLF2 (KLF transcription factor 2)
- METRN (meteorin, glial cell differentiation regulator)
- AMOT (angiomotin)
- YBX2 (Y-box binding protein 2)
- RETREG1 (reticulophagy regulator 1)
- GTF3C4 (general transcription factor IIIC subunit 4)
- MIR124-1HG (MIR124-1 host gene)
- PLEKHJ1 (pleckstrin homology domain containing J1)
- ATP2C2 (ATPase secretory pathway Ca2+ transporting 2)
- GIT1 (GIT ArfGAP 1)
- HLA-G (major histocompatibility complex, class I, G)
- FEV (FEV transcription factor, ETS family member)
- NCAPH (non-SMC condensin I complex subunit H)
- SLC9A5 (solute carrier family 9 member A5)
- CXCR1 (C-X-C motif chemokine receptor 1)
- TLR5 (toll like receptor 5)
- CCNJ (cyclin J)
- TAF5L (TATA-box binding protein associated factor 5 like)
- CDK10 (cyclin dependent kinase 10)
- RAB8A (RAB8A, member RAS oncogene family)
- LAX1 (lymphocyte transmembrane adaptor 1)
- ZNF536 (zinc finger protein 536)
- IL7R (interleukin 7 receptor)
- TJP3 (tight junction protein 3)
- OXA1L (OXA1L mitochondrial inner membrane insertase)
- GUCA1B (guanylate cyclase activator 1B)
- CDK18 (cyclin dependent kinase 18)
- SCN5A (sodium voltage-gated channel alpha subunit 5)
- TFAP4 (transcription factor AP-4)
- GTPBP3 (GTP binding protein 3, mitochondrial)
- SSR2 (signal sequence receptor subunit 2)
- HLA-F (major histocompatibility complex, class I, F)
- MSI1 (musashi RNA binding protein 1)
- IL36A (interleukin 36 alpha)
- PARD6B (par-6 family cell polarity regulator beta)
- NVL (nuclear VCP like)
- ZNF556 (zinc finger protein 556)
- BARX2 (BARX homeobox 2)
- TPPP (tubulin polymerization promoting protein)
- HIF1AN (hypoxia inducible factor 1 subunit alpha inhibitor)
- SETD3 (SET domain containing 3, actin N3(tau)-histidine methyltransferase)
- DZANK1 (double zinc ribbon and ankyrin repeat domains 1)
- CNTN2 (contactin 2)
- MUC4 (mucin 4, cell surface associated)
- COPB2 (coat protein complex I subunit beta 2)
- DNAAF1 (dynein axonemal assembly factor 1)
- CCR8 (C-C motif chemokine receptor 8)
- DLEC1 (DLEC1 cilia and flagella associated protein)
- TINF2 (TERF1 interacting nuclear factor 2)
- TRIB2 (tribbles pseudokinase 2)
- TUBBP5 (tubulin beta pseudogene 5)
- ZFHX2 (zinc finger homeobox 2)
- ST3GAL1 (ST3 beta-galactoside alpha-2,3-sialyltransferase 1)
- GNL1 (G protein nucleolar 1)
- RAB17 (RAB17, member RAS oncogene family)
- ACVR2A (activin A receptor type 2A)
- KAT7 (lysine acetyltransferase 7)
- RNPEPL1 (arginyl aminopeptidase like 1)
- ESRP2 (epithelial splicing regulatory protein 2)
- UBIAD1 (UbiA prenyltransferase domain containing 1)
- NAE1 (NEDD8 activating enzyme E1 subunit 1)
- ADM2 (adrenomedullin 2)
- SAMHD1 (SAM and HD domain containing deoxynucleoside triphosphate triphosphohydrolase 1)
